Organism: Homo sapiens
Source: Harmonizome dataset Tahoe Therapeutics Tahoe 100M Perturbation Atlas
Set type: drug perturbation
Association: gene-drug perturbation associations by differential expression of gene following drug perturbation
Measurement: gene expression by RNA-seq

Increased expression (100):
IGFBP3, GAPDH, TIMP3, PLOD2, KYNU, AKAP12, B2M, MT2A, FTH1, HSP90B1, VIM, HDAC9, SFTPA2, MYLK, HSP90AB1, EEF2, AHR, GBE1, STC1, EIF1, PTMA, CANX, CD44, CTSB, FTL,
CREB5, ERRFI1, RPS8, ENO1, HLA-A, PPP1R15A, SAMD4A, CALR, RACK1, LRRFIP1, ATF4, P4HA1, RPL12, RPS6, ATP2B4, PDE5A, RPS3, TXNIP, RPS2, LDHA, ATXN1, C1S, ERO1A, NFE2L1, BNIP3,
LGALS1, AHNAK, NPM1, HERC4, TPT1, VEGFA, MAF, TMSB4X, APP, EDIL3, TLN1, ENO2, JUN, MYH9, RPL23, RPS13, TPI1, CLU, CALU, ABL2, RPL37A, TPM4, HNRNPA1, NR3C1, BNIP3L,
S100A6, CD55, IGFBP5, TPM3, HIVEP2, RPS4X, INHBA, PCBP2, RPL7A, RPLP1, RHOA, KTN1, SCARB2, RPL7, TXNRD1, SERPINE1, MKI67, PLIN2, FLNA, MAFK, RPL35A, ANXA1, KALRN, GPRC5A, SRRM2

Decreased expression (100):
- COL6A3 (collagen type VI alpha 3 chain)
- NALF1 (NALCN channel auxiliary factor 1)
- GRB10 (growth factor receptor bound protein 10)
- ZC3HAV1 (zinc finger CCCH-type containing, antiviral 1)
- FN1 (fibronectin 1)
- PDE4D (phosphodiesterase 4D)
- KCNMA1 (potassium calcium-activated channel subfamily M alpha 1)
- EGFR (epidermal growth factor receptor)
- KCNQ5 (potassium voltage-gated channel subfamily Q member 5)
- ASPH (aspartate beta-hydroxylase)
- RTN4 (reticulon 4)
- HNRNPA2B1 (heterogeneous nuclear ribonucleoprotein A2/B1)
- SEMA3A (semaphorin 3A)
- GARS1 (glycyl-tRNA synthetase 1)
- RBMS3 (RNA binding motif single stranded interacting protein 3)
- MDM2 (MDM2 proto-oncogene)
- TAS2R14 (taste 2 receptor member 14)
- SEMA5A (semaphorin 5A)
- STK17A (serine/threonine kinase 17a)
- GNAS (GNAS complex locus)
- TNNC1 (troponin C1, slow skeletal and cardiac type)
- SBF2 (SET binding factor 2)
- ZNF804A (zinc finger protein 804A)
- HSPA5 (heat shock protein family A (Hsp70) member 5)
- ACTN4 (actinin alpha 4)
- DDX60 (DExD/H-box helicase 60)
- MAP4K4 (mitogen-activated protein kinase kinase kinase kinase 4)
- BIRC6 (baculoviral IAP repeat containing 6)
- FAM20C (FAM20C golgi associated secretory pathway kinase)
- NAMPT (nicotinamide phosphoribosyltransferase)
- NAV3 (neuron navigator 3)
- SMC4 (structural maintenance of chromosomes 4)
- PTK2 (protein tyrosine kinase 2)
- GLS2 (glutaminase 2)
- VCL (vinculin)
- KCTD16 (potassium channel tetramerization domain containing 16)
- SMURF2 (SMAD specific E3 ubiquitin protein ligase 2)
- CXCL8 (C-X-C motif chemokine ligand 8)
- BRIP1 (BRCA1 interacting DNA helicase 1)
- PSD3 (pleckstrin and Sec7 domain containing 3)
- IGF2BP3 (insulin like growth factor 2 mRNA binding protein 3)
- TENT5A (terminal nucleotidyltransferase 5A)
- ANKIB1 (ankyrin repeat and IBR domain containing 1)
- TEAD1 (TEA domain transcription factor 1)
- MBD5 (methyl-CpG binding domain protein 5)
- SEC24D (SEC24 homolog D, COPII component)
- ACTN1 (actinin alpha 1)
- GPC6 (glypican 6)
- ADAMTS6 (ADAM metallopeptidase with thrombospondin type 1 motif 6)
- DIAPH3 (diaphanous related formin 3)
- RPTOR (regulatory associated protein of MTOR complex 1)
- SDK1 (sidekick cell adhesion molecule 1)
- ANTXR2 (ANTXR cell adhesion molecule 2)
- LYPD6B (LY6/PLAUR domain containing 6B)
- SYT1 (synaptotagmin 1)
- CDK14 (cyclin dependent kinase 14)
- ZMYND8 (zinc finger MYND-type containing 8)
- RIGI (RNA sensor RIG-I)
- GLIS3 (GLIS family zinc finger 3)
- SMC5 (structural maintenance of chromosomes 5)
- KDM4B (lysine demethylase 4B)
- HDAC4 (histone deacetylase 4)
- AGAP1 (ArfGAP with GTPase domain, ankyrin repeat and PH domain 1)
- ANLN (anillin, actin binding protein)
- IGF2 (insulin like growth factor 2)
- AFAP1 (actin filament associated protein 1)
- CDH12 (cadherin 12)
- PKM (pyruvate kinase M1/2)
- LPP (LIM domain containing preferred translocation partner in lipoma)
- ATM (ATM serine/threonine kinase)
- MMP12 (matrix metallopeptidase 12)
- SOX5 (SRY-box transcription factor 5)
- FMNL2 (formin like 2)
- RAB7A (RAB7A, member RAS oncogene family)
- CNOT1 (CCR4-NOT transcription complex subunit 1)
- PAPPA2 (pappalysin 2)
- PARP14 (poly(ADP-ribose) polymerase family member 14)
- AP3B1 (adaptor related protein complex 3 subunit beta 1)
- PRELID2 (PRELI domain containing 2)
- PHLDA1 (pleckstrin homology like domain family A member 1)
- PTPN12 (protein tyrosine phosphatase non-receptor type 12)
- IQCJ-SCHIP1 (IQCJ-SCHIP1 readthrough)
- TENM3 (teneurin transmembrane protein 3)
- MAML3 (mastermind like transcriptional coactivator 3)
- RUNX1 (RUNX family transcription factor 1)
- NUCKS1 (nuclear casein kinase and cyclin dependent kinase substrate 1)
- PSMD14 (proteasome 26S subunit, non-ATPase 14)
- SHB (SH2 domain containing adaptor protein B)
- ITGA3 (integrin subunit alpha 3)
- CADM1 (cell adhesion molecule 1)
- RPS6KC1 (ribosomal protein S6 kinase C1)
- FUS (FUS DNA/RNA binding protein)
- OR51B5 (olfactory receptor family 51 subfamily B member 5)
- NF1 (neurofibromin 1)
- CNOT2 (CCR4-NOT transcription complex subunit 2)
- THOC2 (THO complex subunit 2)
- SPRED2 (sprouty related EVH1 domain containing 2)
- AUTS2 (activator of transcription and developmental regulator AUTS2)
- HIVEP3 (HIVEP zinc finger 3)
- NUFIP2 (nuclear FMR1 interacting protein 2)

Set: RMC-6236_H4
RMC-6236 perturbation in H4 cell line (Tahoe Therapeutics)
